Organism: Homo sapiens
Source: Enrichr library Disease Perturbations from GEO
Set type: genes differentially expressed in disease samples or models against controls
Resource: http://www.ncbi.nlm.nih.gov/geo/

Up-regulated or higher (342):
ABAT ACSBG1 ADCY2 ADD3 ADM AGT AHCYL1 AHSA1 AKR1B1 ALDH2 ALDH9A1 ALDOA ALDOC AMER2 AMZ2 APOD APOE AQP4 ARHGEF6 ARL6IP1 ARNT2 ASRGL1 ATF4 ATP1A2 ATP1B2
ATP5MC2 ATP5ME ATP6V0E2 ATP6V1E1 ATP9A B3GAT2 BAG3 BANF1 BEX3 BMI1 C14orf132 C4A CACYBP CALB2 CALM1 CAMK2G CBR1 CBX1 CCT3 CD81 CD99 CDK2AP1 CDK2AP2 CEBPB CHORDC1
CIPC CKB CLK1 CLU CMTM4 CNDP1 COX6B1 COX6C COX7C CPE CPLX1 CRELD2 CRYAB CS CSRP1 CST3 CTBP2 CX3CR1 CXCL10 CXCL11 CYFIP2 DAAM2 DAO DARS1 DBI
DBNDD2 DDAH1 DDIT4 DENND5A DKK3 DNAJA1 DNAJB1 DNAJB4 DTX4 DYNLL1 EEF1A1 EFEMP1 EFHD1 EIF3CL EIF4A2 EIF4G2 ENPP2 EPHX1 ERH ETFRF1 ETNPPL FAIM2 FAU FEZ1 FGF1
FGFR3 FKBP4 FLRT2 FXYD6 GABBR1 GAPDH GASK1B GATM GBP1 GJA1 GJB6 GNAS GOLGA7 GOLGA8H GPBP1 GPI GPM6A GPM6B GPR137B GPRC5B GPX4 GRAMD2B GRIA2 H2AC6 H2BC21
H3P6 HADHB HAMP HDHD2 HEPACAM HHATL HILPDA HMGN3 HNRNPC HSP90AA1 HSP90AB1 HSP90B1 HSPA1A HSPA1B HSPA2 HSPA5 HSPA8 HSPB1 HSPD1 HSPE1 HSPH1 IL17D ITM2C KBTBD11 KLK6
LAMP1 LDHA LDHB LGI1 LHPP LIMCH1 LINC00844 LINC01088 LIX1 LOC399491 LOC728825 LOC729680 LOC91548 LRP4 LRRC8D MANF MAP1A MARCKS MATN2 MEGF10 MGP MIR100HG MKNK2 MLC1 MPZ
MRAS MRFAP1 MRPL18 MRPS6 MT1F MT1H MT1HL1 MT1X MT3 MTCH1 MTPN MXI1 MYBPC1 NACA NACA4P NARS1 NBPF15 NCOA4 NDRG1 NEBL NEFH NEFM NFE2L1 NGRN NPIPA1
NR2F1 NTM NTRK2 NTSR2 NUPR1 OAZ1 OIP5-AS1 OMA1 OPHN1 OSBPL1A P4HA1 PAQR8 PARK7 PCDH9 PCDHGA8 PEBP1 PEG3 PFDN5 PFN2 PGAM1 PHGDH PHYHIPL PI4KAP2 PKD1P1 PKM
PLEKHB1 PLOD3 PLSCR4 PMP2 PMP22 PON2 PPIA PPIB PPP1CC PPP1R3C PPT1 PRCP PRDX1 PRDX6 PSAT1 PSD2 PSRC1 PTGDS PTGES3 PTMA PTPRZ1 PVALB RAB31 RASD1 RELN
RGS2 RPL18 RPL23A RPL28 RPL3 RPL32 RPL34 RPL41 RPL8 RPL9 RPLP2 RPS11 RPS15 RPS21 RPS23 RPS28 RPS29 RPS3 RPS7 RTN3 RYR3 S100B SALL2 SARAF SASH1
SCRN1 SDC4 SELENOP SELENOW SEMA4D SERPINE2 SERPINH1 SGK1 SH3GL2 SHISA6 SLC14A1 SLC1A2 SLC1A3 SLC25A6 SLC5A3 SLC6A1 SLCO1C1 SNX18 SNX3 SOD1 SORBS1 SORL1 SOX8 SPARC SPON1
SPX SRI SRP14 SRPX ST13 STIP1 SUMO2 SYNPR TAX1BP3 TCEAL2 TERF2IP THBS2 TIAM1 TIMMDC1 TIMP2 TMA7 TMEM47 TMEM98 TMT1A TNS3 TOMM7 TPI1 TPT1 TRIL TRMT112
TSPAN3 TSPYL4 TTR TTYH1 TUBA1B UBB UBC UGT8 UQCRB VEGFA WASF3 WDR82 XPO1 YWHAQ ZBTB20 ZCCHC24 ZFYVE21

Down-regulated or lower (258):
A2M, ABCG2, ACSL1, ACTB, ACTG1, ACTR10, ADIPOR2, ADIRF, AIF1L, ALDH1A1, AMD1, ANKRD36B, ANXA2, APLP1, APOC1, ARHGAP21, ARPC2, ATP5F1B, ATP6V0D1, ATP6V1B2, ATP6V1G1, BASP1, BCAS1, BEX1, BEX5,
BLOC1S2, C11orf96, C1orf198, C1QA, C1QC, CA2, CAMK2N1, CAP1, CARNS1, CASTOR3P, CAV1, CCL2, CCL4, CCN2, CD163, CD63, CFL1, CHI3L1, CIRBP, CISD1, CLDN11, CLDND1, CMTM5, COL4A1, COXFA4,
CRIM1, CXCL1, CYB5R3, DCAF6, DDR1, DDX5, DNER, DSTN, EEF2, EGR1, EIF4A1, EIF5, ELOVL1, ELOVL7, EPAS1, ERMN, EVI2A, F3, FABP5, FAM107A, FDFT1, FGF13, FKBP5, FOLR1, FOS,
FSCN1, FTH1P5, FTL, GADD45A, GALNT15, GAP43, GARS1, GBE1, GET1, GLDN, GLRX, GLUL, GNAO1, GNB1, GPIHBP1, GPR37, GPX1, GPX3, GYG1, H2AC19, H3-3B, HAPLN2, HBA1, HBB, HIF1A,
HLA-DRB5, HNRNPA1, HNRNPA3, HNRNPDL, HNRNPH1, HNRNPK, HUWE1, IAH1, ICAM1, ID1, ID3, IFI27, IFITM2, IFITM3, IGFBP7, ISCU, LANCL1, LAPTM5, LARP6, LGALS1, LGALS3BP, LMTK1, LOC100505584, LOC100505937, LOC100507328,
LOC100510649, MAFF, MAL, MALAT1, MAP1B, MAP1LC3B, MBP, MDH1, MFSD6, MGST1, MIF, MLLT11, MMADHC, MOAP1, MOBP, MOG, MORF4, MT-CO1, MT-CO2, MT-CO3, MT-ND2, MT-ND3, MT1E, MT1M, MTURN,
MYL6, MYLK, NAMPT, NAP1L5, NDUFB9, NEAT1, NEDD8, NME7, NPTN, NPTX2, NUCKS1, OAT, OLIG1, OLR1, OPALIN, PAQR6, PCP4, PEA15, PFN1, PGRMC1, PIP4K2A, PLP1, PPA1, PPP1CB, PTP4A2,
PTPRO, RAB40B, RACK1, RALGDS, RBM3, RCAN2, RHOU, RLIM, RPL11, RPL13AP6, RPL21, RPL26, RPL27, RPL35, RPL5, RPLP0, RPLP0P6, RPLP1, RPS13, RPS18, RPS20, RPS26, RRAGC, RTL8C, RTN4,
S100A16, S100A6, S100A8, S100A9, SCG2, SELE, SERINC1, SERPINA3, SERPINI1, SLAIN1, SLC10A4, SLC18A2, SLC25A3, SLC6A3, SNCA, SOD2, SOX2-OT, SPARCL1, SPP1, SRGN, SRP9, SRSF2, ST3GAL5, STMN2, STMN4,
SV2C, SYT1, TAGLN, TAGLN2, TCEAL3, TCEAL7, TF, TIMP1, TIMP3, TMBIM1, TMBIM4, TMEM144, TMEM178A, TMEM255A, TMSB10, TMSB4X, TMTC2, TOMM20, TPD52L1, TRAK2, TTYH2, TUBA1A, TUBB, TUBB2A, TUBB3,
TUBB4B, UCHL1, UNC13C, VAMP3, VWF, YWHAE, YWHAZ, ZDHHC9

Gene list: Parkinson's disease DOID-14330 human GSE7621 sample 941
Study: GSE7621
